CPC009 HA1E 6H-vu0365118-1-10.0
Homo sapiens, Enrichr library LINCS L1000 Chem Pert

Set type: genes differentially expressed after treatment with a drug or compound
Resource: https://clue.io/

Up-regulated or higher (71):
- ABCA5 (ATP binding cassette subfamily A member 5)
- ACTL8 (actin like 8)
- AKR1B1 (aldo-keto reductase family 1 member B)
- AMZ2 (archaelysin family metallopeptidase 2)
- ANGEL2 (angel homolog 2)
- ANP32E (acidic nuclear phosphoprotein 32 family member E)
- APC2 (APC regulator of Wnt signaling pathway 2)
- APOE (apolipoprotein E)
- AQP1 (aquaporin 1 (Colton blood group))
- ARIH1 (ariadne RBR E3 ubiquitin protein ligase 1)
- ATP6V1E1 (ATPase H+ transporting V1 subunit E1)
- BCLAF1 (BCL2 associated transcription factor 1)
- BIRC5 (baculoviral IAP repeat containing 5)
- BLVRB (biliverdin reductase B)
- BMP10 (bone morphogenetic protein 10)
- C1orf115 (chromosome 1 open reading frame 115)
- C1orf35 (chromosome 1 open reading frame 35)
- C1QA (complement C1q A chain)
- C1QB (complement C1q B chain)
- CAPRIN1 (cell cycle associated protein 1)
- CDK6 (cyclin dependent kinase 6)
- CENPS (centromere protein S)
- CEP131 (centrosomal protein 131)
- CEP72 (centrosomal protein 72)
- CHD3 (chromodomain helicase DNA binding protein 3)
- CLDN15 (claudin 15)
- CPN2 (carboxypeptidase N subunit 2)
- CRB1 (crumbs cell polarity complex component 1)
- CRTC3 (CREB regulated transcription coactivator 3)
- CSNK1G1 (casein kinase 1 gamma 1)
- CTBP2 (C-terminal binding protein 2)
- CTSS (cathepsin S)
- CUL4B (cullin 4B)
- CUL5 (cullin 5)
- CYP51A1 (cytochrome P450 family 51 subfamily A member 1)
- DKK3 (dickkopf Wnt signaling pathway inhibitor 3)
- EPB41L2 (erythrocyte membrane protein band 4.1 like 2)
- F11R (F11 receptor)
- FBP2 (fructose-bisphosphatase 2)
- FGF5 (fibroblast growth factor 5)
- GCLC (glutamate-cysteine ligase catalytic subunit)
- GRN (granulin precursor)
- H2BC8 (H2B clustered histone 8)
- HSPH1 (heat shock protein family H (Hsp110) member 1)
- IL6ST (interleukin 6 cytokine family signal transducer)
- INO80B (INO80 complex subunit B)
- ITGB2 (integrin subunit beta 2)
- JAK3 (Janus kinase 3)
- KCNJ12 (potassium inwardly rectifying channel subfamily J member 12)
- LHCGR (luteinizing hormone/choriogonadotropin receptor)
- MAPKBP1 (mitogen-activated protein kinase binding protein 1)
- MELK (maternal embryonic leucine zipper kinase)
- NOSIP (nitric oxide synthase interacting protein)
- NR0B1 (nuclear receptor subfamily 0 group B member 1)
- NR0B2 (nuclear receptor subfamily 0 group B member 2)
- PHGDH (phosphoglycerate dehydrogenase)
- POLD4 (DNA polymerase delta 4, accessory subunit)
- PPIL2 (peptidylprolyl isomerase like 2)
- PPP1CC (protein phosphatase 1 catalytic subunit gamma)
- PPP1R7 (protein phosphatase 1 regulatory subunit 7)
- RGS2 (regulator of G protein signaling 2)
- SLC14A2 (solute carrier family 14 member 2)
- SMNDC1 (survival motor neuron domain containing 1)
- SPDL1 (spindle apparatus coiled-coil protein 1)
- STX1A (syntaxin 1A)
- SYNGR3 (synaptogyrin 3)
- TM4SF1 (transmembrane 4 L six family member 1)
- TSKU (tsukushi, small leucine rich proteoglycan)
- UBQLN2 (ubiquilin 2)
- ZSCAN5A (zinc finger and SCAN domain containing 5A)
- ZSWIM1 (zinc finger SWIM-type containing 1)

Down-regulated or lower (56):
ABCC3, ACOX1, ANK2, ANO10, APOOL, APRT, ARAP3, ASF1A, ASF1B, ATXN2L, ATXN7L1, BBIP1, BEX4, BMP15, C1orf54, CHIC2, COL2A1, CRYZ, CYP2A7P1, DDX3X, DPYSL3, DR1, DYRK2, GNAS, GTF2E2,
HCG4B, INPP1, LDB3, MAPKAPK2, NUS1P3, POLR1HASP, PTPRF, PTPRJ, RECK, RPL39L, TLE1, TP53BP1, ZNF783, ZNF79, ZNF821, ZNF83, ZNF839, ZNF84, ZNF862, ZNF93, ZNHIT1, ZNHIT2, ZNHIT6, ZNRF4, ZP2,
ZPBP, ZRSR2, ZSCAN12, ZSCAN16, ZYX, ZZEF1
